Set: CPC004 MCF7 6H-norgestimate-10.0
Species: Homo sapiens
Database: Enrichr library LINCS L1000 Chem Pert
Set type: genes differentially expressed after treatment with a drug or compound
Resource: https://clue.io/

Up-regulated or higher (31):
- EIF2B3 (eukaryotic translation initiation factor 2B subunit gamma)
- CRYGB (crystallin gamma B)
- CEP76 (centrosomal protein 76)
- H2BC8 (H2B clustered histone 8)
- IL17RC (interleukin 17 receptor C)
- FERMT2 (FERM domain containing kindlin 2)
- DTNA (dystrobrevin alpha)
- IGF1R (insulin like growth factor 1 receptor)
- G6PC2 (glucose-6-phosphatase catalytic subunit 2)
- ARMC6 (armadillo repeat containing 6)
- AKR1C3 (aldo-keto reductase family 1 member C3)
- ZNF93 (zinc finger protein 93)
- NQO2 (N-ribosyldihydronicotinamide:quinone dehydrogenase 2)
- ZRSR2 (zinc finger CCCH-type, RNA binding motif and serine/arginine rich 2)
- FSD1 (fibronectin type III and SPRY domain containing 1)
- ZNHIT1 (zinc finger HIT-type containing 1)
- CEBPZ (CCAAT enhancer binding protein zeta)
- ARHGEF10 (Rho guanine nucleotide exchange factor 10)
- TRPM3 (transient receptor potential cation channel subfamily M member 3)
- LGR4 (leucine rich repeat containing G protein-coupled receptor 4)
- KCNQ1 (potassium voltage-gated channel subfamily Q member 1)
- NUDT7 (nudix hydrolase 7)
- ABCE1 (ATP binding cassette subfamily E member 1)
- OGT (O-linked N-acetylglucosamine (GlcNAc) transferase)
- HEXB (hexosaminidase subunit beta)
- ATP2B2 (ATPase plasma membrane Ca2+ transporting 2)
- CNOT1 (CCR4-NOT transcription complex subunit 1)
- GABBR2 (gamma-aminobutyric acid type B receptor subunit 2)
- ADH5 (alcohol dehydrogenase 5 (class III), chi polypeptide)
- HNF4A (hepatocyte nuclear factor 4 alpha)
- TADA3 (transcriptional adaptor 3)

Down-regulated or lower (16):
GABRA6, CCL5, ACKR4, PVRIG, QTMAN, ATXN7L1, ZSCAN2, EHMT1, DHRS2, CCDC33, NPM1, TOR1A, DNAJC4, DNAH17, COL8A1, IGL
